Organism: Homo sapiens
Source: CM4AI KOLF21J CRISPRi Gene Perturbation Atlas, Harmonizome

Up-regulated genes (211):
HTR4, HNF1A, OR5H2, ADRB1, HHLA2, NRN1, IL1B, CYB5R4, C8G, ARHGAP20, FAM90A24, MAL, ANKRD34A, STOML3, OR2L2, ICOS, HCN4, DNAH8, REC8, NAA11, SGSM2, ANKRD2, ABCB11, LRRC72, ANGPTL6,
DCUN1D2, NCAPD3, NR1H4, CYP17A1, GZMK, SLC39A12, ABCG1, GADL1, NCF1, MFAP5, SLCO1C1, C1orf162, CPNE7, NOTUM, GALP, SCG2, PRM2, GPRC5C, AMPD1, OR10A6, CHRFAM7A, CYLC1, TEX55, ADD2, AP1S3,
CLEC20A, NPM3, FNDC8, FOXC1, TBX3, INSRR, ARMH2, VSX1, RBFOX3, TRIM50, AQP6, FUT3, DIPK2B, RTP3, CFHR5, HYAL4, ITPKC, SNX13, LRATD2, ACP7, DUOXA1, KIAA1210, SQOR, TRPM8, TXNL1,
TLX2, CHST3, EHD3, UMODL1, ADAM18, ZNF805, ZIC4, GAL3ST2, H1-6, RNF133, HHATL, PFDN4, LY6S, GPR6, TRIM24, UBTD1, ARL5C, OTC, TMPRSS7, SPAG8, SLC22A16, EPB42, PTGER1, CREBZF, LOC124903317,
CYP20A1, FCMR, MORC1, TPK1, FBXO47, SPMIP1, SP5, SMCO1, CEP44, CD274, KLHL35, TCAP, MYADML2, ACOT12, MAD2L1BP, PSMD13, DHX29, MYO1A, EPHA10, CFP, SSTR1, FBXO16, INTS5, TAS1R3, HAVCR1,
GCSAM, CHSY3, BRS3, RAET1E, PTPN20, SLCO2B1, TREML2, PNLIPRP1, THOC5, CCDC9B, TECTB, PLPP4, CCNB1IP1, MYF6, OR7D2, ABCG5, OR2T33, PRRX1, P2RX4, KCTD13, EZH1, C2orf66, TDRD9, HRCT1, CES5A,
TTLL8, ACKR5, ZNF503, SULT1A4, ATOH1, PRR18, SLITRK1, CCNI2, AGAP2, SPDYE9, RAB7B, BMP8B, LCN1, KCNJ1, AKR7A3, PCDHA8, LRRN4, PPID, CAPN12, PRSS37, CCNA1, ZNF703, OLAH, PHF24, KCNE2,
SEH1L, MAP1LC3C, APOL1, MINAR2, AOX1, ENDOU, FGB, ZNF142, KLF2, TNFRSF17, SIGLEC14, SAP130, SLC25A47, NELL1, ZAP70, TSNARE1, SLC6A16, SH2D1B, GRAP, ANXA2R, SS18L2, MS4A4A, RABGAP1, SIRPB2, DTHD1,
PSG8, RXFP3, GJD4, VWA3A, GJB3, OR5AN1, SPRR1B, DHX35, SAMD5, TMEM67, CXCL1

Silenced gene: ELOVL6
